Organism: Homo sapiens
Source: Enrichr library LINCS L1000 Chem Pert
Set type: genes differentially expressed after treatment with a drug or compound
Resource: https://clue.io/

Up-regulated or higher (92):
- ABCA5 (ATP binding cassette subfamily A member 5)
- ABCA6 (ATP binding cassette subfamily A member 6)
- ACACA (acetyl-CoA carboxylase alpha)
- ACO2 (aconitase 2)
- ACTG1 (actin gamma 1)
- ACTL7A (actin like 7A)
- ADH5 (alcohol dehydrogenase 5 (class III), chi polypeptide)
- AGRN (agrin)
- AKAP9 (A-kinase anchoring protein 9)
- AKR1C1 (aldo-keto reductase family 1 member C1)
- ALMS1 (ALMS1 centrosome and basal body associated protein)
- AMACR (alpha-methylacyl-CoA racemase)
- ANK1 (ankyrin 1)
- APEH (acylaminoacyl-peptide hydrolase)
- APOA1 (apolipoprotein A1)
- APRT (adenine phosphoribosyltransferase)
- ARHGAP35 (Rho GTPase activating protein 35)
- ARL2BP (ARF like GTPase 2 binding protein)
- ARPC4 (actin related protein 2/3 complex subunit 4)
- ASAP3 (ArfGAP with SH3 domain, ankyrin repeat and PH domain 3)
- ASMTL (acetylserotonin O-methyltransferase like)
- ASRGL1 (asparaginase and isoaspartyl peptidase 1)
- ATG3 (autophagy related 3)
- ATP2B1 (ATPase plasma membrane Ca2+ transporting 1)
- BHLHE40 (basic helix-loop-helix family member e40)
- C1QA (complement C1q A chain)
- CACNG4 (calcium voltage-gated channel auxiliary subunit gamma 4)
- CACNG5 (calcium voltage-gated channel auxiliary subunit gamma 5)
- CAMKK2 (calcium/calmodulin dependent protein kinase kinase 2)
- CAPN10 (calpain 10)
- CAV1 (caveolin 1)
- CAV2 (caveolin 2)
- CBLL1 (Cbl proto-oncogene like 1)
- CCKAR (cholecystokinin A receptor)
- CCL18 (C-C motif chemokine ligand 18)
- CDHR1 (cadherin related family member 1)
- CDKN2A (cyclin dependent kinase inhibitor 2A)
- CEACAM5 (CEA cell adhesion molecule 5)
- CFH (complement factor H)
- CHRNB1 (cholinergic receptor nicotinic beta 1 subunit)
- CIZ1 (CDKN1A interacting zinc finger protein 1)
- COPS8 (COP9 signalosome subunit 8)
- CRB1 (crumbs cell polarity complex component 1)
- CTBS (chitobiase)
- CTRB2 (chymotrypsinogen B2)
- DERA (deoxyribose-phosphate aldolase)
- DIMT1 (DIM1 rRNA methyltransferase and ribosome maturation factor)
- DKK3 (dickkopf Wnt signaling pathway inhibitor 3)
- DUSP22 (dual specificity phosphatase 22)
- EDA (ectodysplasin A)
- EPHA2 (EPH receptor A2)
- EPS8L1 (EPS8 signaling adaptor L1)
- ERLIN1 (ER lipid raft associated 1)
- F3 (coagulation factor III, tissue factor)
- FCHSD2 (FCH and double SH3 domains 2)
- FXR1 (FMR1 autosomal homolog 1)
- GJD2 (gap junction protein delta 2)
- GRID2 (glutamate ionotropic receptor delta type subunit 2)
- GUCY1B1 (guanylate cyclase 1 soluble subunit beta 1)
- GUCY1B2 (guanylate cyclase 1 soluble subunit beta 2 (pseudogene))
- GYS1 (glycogen synthase 1)
- H3C11 (H3 clustered histone 11)
- HERC4 (HECT and RLD domain containing E3 ubiquitin protein ligase 4)
- HSD17B11 (hydroxysteroid 17-beta dehydrogenase 11)
- ICA1 (islet cell autoantigen 1)
- ISG20 (interferon stimulated exonuclease gene 20)
- JPT2 (Jupiter microtubule associated homolog 2)
- KCNJ12 (potassium inwardly rectifying channel subfamily J member 12)
- KDM6A (lysine demethylase 6A)
- MIR9-1HG (MIR9-1 host gene)
- MMP1 (matrix metallopeptidase 1)
- NR0B1 (nuclear receptor subfamily 0 group B member 1)
- PIGV (phosphatidylinositol glycan anchor biosynthesis class V)
- PLCE1 (phospholipase C epsilon 1)
- PROS1 (protein S)
- PTK2B (protein tyrosine kinase 2 beta)
- RENBP (renin binding protein)
- RGS10 (regulator of G protein signaling 10)
- SNCA (synuclein alpha)
- STK10 (serine/threonine kinase 10)
- STUM (stum, mechanosensory transduction mediator homolog)
- USP14 (ubiquitin specific peptidase 14)
- UTP25 (UTP25 small subunit processome component)
- VIPAS39 (VPS33B interacting protein, apical-basolateral polarity regulator, spe-39 homolog)
- ZNF783 (zinc finger protein 783)
- ZNF787 (zinc finger protein 787)
- ZNF79 (zinc finger protein 79)
- ZNHIT2 (zinc finger HIT-type containing 2)
- ZNHIT3 (zinc finger HIT-type containing 3)
- ZNHIT6 (zinc finger HIT-type containing 6)
- ZSCAN12 (zinc finger and SCAN domain containing 12)
- ZYX (zyxin)

Down-regulated or lower (63):
ABCG1, ACTA1, ACTB, ADGRE5, ALDH7A1, APBB2, ATP2C1, BOP1, C2CD2, CAPNS1, CBLB, CCL22, CD7, CD84, CDK10, CENPC, CEP57, CES3, CNOT6, COL5A1, CREBBP, CRIPT, CYP3A43, DBH, DBN1,
DDX47, DENND1B, DICER1, DSN1, EAF2, ECEL1, EFHD1, EIF1AX, EML3, FGF18, FGFR3, GAR1, GPRASP3, HFE, INO80B, IPO13, KRT10, LIMK2, MAP2K2, MEIS3P1, MT1G, MTMR7, NBR1, NCR3, NET1,
NQO2, OSBPL7, OXA1L, OXCT1, PAFAH1B3, PFKL, SIGLEC8, SPICE1, STAT5B, TAPBPL, TIMM17B, UBR7, ZNF10

Set: CPC009 MCF7 24H-BRD-K15716662-10.0
